# SIK1

Organism: Homo sapiens
Source: Harmonizome dataset CM4AI KOLF21J CRISPRi Gene Perturbation Atlas
Set type: gene perturbation
Association: gene-gene perturbation associations by differential expression of gene A following perturbation of gene B
Measurement: gene expression by RNA-seq

salt-inducible kinase 1.  (NCBI Entrez Gene Database, 150094)

Increased expression (237):
CCDC17, SLC6A3, CARD18, MAP3K7CL, FAM167A, SACK1A, CRB1, GLUD2, MILR1, OSR2, GSTM1, NOTO, RASL10A, PDE6H, GGT5, NKX2-4, PCDHA7, RAB44, ARHGDIB, MCEMP1, HNF4A, NDRG1, SIX6, TMPRSS11A, CES5A,
TMEM100, OC90, NPIPA8, SLC44A4, B3GNT6, IL2RB, CYP26A1, THSD1, OIT3, ABCA4, CHRNA10, STMN4, MEIKIN, TTLL2, PAX2, OLIG3, REN, C12orf75, BIRC3, UBE2S, RAPSN, ZNF556, TDRD9, KCNE4, FGF8,
LOC124905976, GNGT2, SELE, TMOD4, PCDHGA9, ST6GALNAC2, CAPN9, WDR83OS, PNLIPRP1, VN1R2, RD3, DARS1, H3-5, TTLL13, FAM90A24, CIMIP1, TEX53, THSD8, RAMACL, MAJIN, CLXN, SMIM41, CRPPA, SELENOK, IQCF3,
PAPOLB, PRRT4, SH3TC2, MYH13, TLR9, TLR4, NHLRC4, IL6, MSX1, MEOX1, NXPE4, CFAP45, KCNT1, NPFF, SAG, BDKRB1, RAB36, TSPAN8, ABCA8, SDR16C5, GPR85, GSC, CDSN, TMEM179, CLDN9,
APOH, OR56A4, LCNL1, ZNF541, EBLN1, DQX1, GRK1, CXCR2, KRT222, HPN, AKNAD1, ZNF703, ZNF132, CCL27, RNF224, GH2, AMER3, EPX, CARD9, CIDEA, SMYD1, ERMN, NT5C1A, VAX2, COX6A2,
CAGE1, RSPH10B, GPR61, TRIM7, HMGB4, MEPE, CNGB1, SFTA2, TMEM168, RIIAD1, GCNT3, CFH, VWF, ARL6, CFAP61, DRD3, APBB1IP, ALOXE3, CCL17, CCL15, ISLR, CER1, PDZRN4, IGF2, HLA-DQA1,
ITGAL, C5orf46, GRAPL, TMPRSS15, SYTL3, CLCNKA, IL37, PCDHGA11, TMEM52B, NRGN, TMEM156, ANGPTL6, ANXA9, TEX38, ANKRD2, TPRX1, POPDC2, RBP4, GPT, TSKS, ITPKA, STOML3, RABGAP1L, RNFT2, DLGAP5,
HK3, NSUN2, KATNAL2, PTPN4, C11orf58, PRODH, C2orf42, C19orf33, SEMA4B, STYXL2, SCARB1, CDC14B, CTSO, CSRNP3, NPTX1, CLU, TFDP2, KMT2D, FBXL19, SLC2A5, C11orf86, DCLK3, ZFAND4, ARHGEF40, ANP32A,
TGFBR1, FTCD, ZDHHC8, NELL1, GNAQ, CD86, XTBD1, PGBD2, SPRED1, GART, AKAP7, ANKRD45, PDE6D, PLPP3, LAMP1, INPP4B, NOP9, TMEM143, YTHDC1, SMG8, SMARCA4, NUP160, DHTKD1, RNF41, ARSB,
NFIC, VSIG10, DOCK9, ADAMTS19, ANKUB1, FHAD1, KREMEN2, PTPN9, LBR, C9orf40, SKIC2, P2RX4

Decreased expression (103):
- FGD5 (FYVE, RhoGEF and PH domain containing 5)
- MUC20 (mucin 20, cell surface associated)
- B3GNT3 (UDP-GlcNAc:betaGal beta-1,3-N-acetylglucosaminyltransferase 3)
- TBX22 (T-box transcription factor 22)
- SPDYE6 (speedy/RINGO cell cycle regulator family member E6)
- CYP3A4 (cytochrome P450 family 3 subfamily A member 4)
- TNFSF9 (TNF superfamily member 9)
- ATAD3C (ATPase family AAA domain containing 3C)
- DYRK4 (dual specificity tyrosine phosphorylation regulated kinase 4)
- RNF25 (ring finger protein 25)
- CDNF (cerebral dopamine neurotrophic factor)
- LRRC73 (leucine rich repeat containing 73)
- DDX50 (DExD-box helicase 50)
- GABRG1 (gamma-aminobutyric acid type A receptor subunit gamma1)
- PELP1 (proline, glutamate and leucine rich protein 1)
- MEP1B (meprin A subunit beta)
- SLC46A2 (solute carrier family 46 member 2)
- LRRTM2 (leucine rich repeat transmembrane neuronal 2)
- HEATR9 (HEAT repeat containing 9)
- BTN1A1 (butyrophilin subfamily 1 member A1)
- NCMAP (non-compact myelin associated protein)
- EQTN (equatorin)
- NAPSA (napsin A aspartic peptidase)
- SULT1A3 (sulfotransferase family 1A member 3)
- KCNMB1 (potassium calcium-activated channel subfamily M regulatory beta subunit 1)
- ADAMTSL2 (ADAMTS like 2)
- GUCY2D (guanylate cyclase 2D, retinal)
- RGPD4 (RANBP2 like and GRIP domain containing 4)
- LYRM1 (LYR motif containing 1)
- CD8B (CD8 subunit beta)
- MAGEB17 (MAGE family member B17)
- APP (amyloid beta precursor protein)
- LINGO1 (leucine rich repeat and Ig domain containing 1)
- IFI35 (interferon induced protein 35)
- GRK7 (G protein-coupled receptor kinase 7)
- VPS29 (VPS29 retromer complex component)
- TEDC1 (tubulin epsilon and delta complex 1)
- TP53I13 (tumor protein p53 inducible protein 13)
- ARG1 (arginase 1)
- PRIM2 (DNA primase subunit 2)
- CFAP157 (cilia and flagella associated protein 157)
- IL40 (interleukin 40)
- PCDHA13 (protocadherin alpha 13)
- ERFE (erythroferrone)
- DEFB131B (defensin beta 131B)
- DNAH10 (dynein axonemal heavy chain 10)
- SMPD3 (sphingomyelin phosphodiesterase 3)
- CISH (cytokine inducible SH2 containing protein)
- TSNAXIP1 (translin associated factor X interacting protein 1)
- CCER2 (coiled-coil glutamate rich protein 2)
- KCND3 (potassium voltage-gated channel subfamily D member 3)
- DYNC1LI2 (dynein cytoplasmic 1 light intermediate chain 2)
- MMP26 (matrix metallopeptidase 26)
- NKD2 (NKD inhibitor of Wnt signaling pathway 2)
- AMZ1 (archaelysin family metallopeptidase 1)
- WDR25 (WD repeat domain 25)
- BRD1 (bromodomain containing 1)
- LAMP2 (lysosome associated membrane protein 2)
- H4C12 (H4 clustered histone 12)
- LRRC36 (leucine rich repeat containing 36)
- GINM1 (glycosylated integral membrane protein 1)
- TRAIP (TRAF interacting protein)
- PCBD2 (pterin-4 alpha-carbinolamine dehydratase 2)
- STBD1 (starch binding domain 1)
- FSTL3 (follistatin like 3)
- NPIPB7 (nuclear pore complex interacting protein family member B7)
- CREG1 (cellular repressor of E1A stimulated genes 1)
- TEPSIN (TEPSIN adaptor related protein complex 4 accessory protein)
- TRMT13 (tRNA methyltransferase 13)
- CORO7 (coronin 7)
- MGRN1 (mahogunin ring finger 1)
- HTATIP2 (HIV-1 Tat interactive protein 2)
- ENSA (endosulfine alpha)
- NDUFS6 (NADH:ubiquinone oxidoreductase subunit S6)
- BRF1 (BRF1 general transcription factor IIIB subunit)
- CCDC196 (coiled-coil domain containing 196)
- MMADHC (metabolism of cobalamin associated D)
- GABPA (GA binding protein transcription factor subunit alpha)
- NUCB1 (nucleobindin 1)
- PIWIL4 (piwi like RNA-mediated gene silencing 4)
- THAP9 (THAP domain containing 9)
- UXS1 (UDP-glucuronate decarboxylase 1)
- PTPN11 (protein tyrosine phosphatase non-receptor type 11)
- SMKR1 (small lysine rich protein 1)
- SGIP1 (SH3GL interacting endocytic adaptor 1)
- ARHGEF37 (Rho guanine nucleotide exchange factor 37)
- MEX3B (mex-3 RNA binding family member B)
- TMEM182 (transmembrane protein 182)
- SOCS3 (suppressor of cytokine signaling 3)
- TMEM167A (transmembrane protein 167A)
- MKNK2 (MAPK interacting serine/threonine kinase 2)
- CYP2C18 (cytochrome P450 family 2 subfamily C member 18)
- TRMT10C (tRNA methyltransferase 10C, mitochondrial RNase P subunit)
- CMC1 (C-X9-C motif containing 1)
- H1-2 (H1.2 linker histone, cluster member)
- NANOG (Nanog homeobox)
- NEXMIF (neurite extension and migration factor)
- MRPS2 (mitochondrial ribosomal protein S2)
- ANXA4 (annexin A4)
- PIGT (phosphatidylinositol glycan anchor biosynthesis class T)
- CFAP96 (cilia and flagella associated protein 96)
- FAM110B (family with sequence similarity 110 member B)
- TAC4 (tachykinin precursor 4)
